Compound: profenamine
Species: Homo sapiens
Database: DSigDB
Evidence: expression signature from Connectivity Map microarrays

Up in MCF7 cells (5):
- IFIT1 (interferon induced protein with tetratricopeptide repeats 1)
- MAFF (MAF bZIP transcription factor F)
- ATF3 (activating transcription factor 3)
- OASL (2'-5'-oligoadenylate synthetase like)
- DDIT4 (DNA damage inducible transcript 4)

Down in PC3 cells (15):
CYP1B1, EEF1D, F2RL1, HES1, HOXA10, ID2, ID2B, MAP2K6, MSRB2, PTHLH, RAD23B, RPL14, TAF15, TCF3, TENM4

Up in PC3 cells (71):
ATM, BIRC3, C1orf116, C8orf44-SGK3, CALR, CANX, CCN1, CDKN1A, CXCL1, CXCL2, CXCL3, CXCL6, CXCL8, DENND3, DUSP5, EIF2S3, FGF5, FKBP1A, GADD45B, GPR176, GPRC5B, HSPA5, HYOU1, ICAM1, IGFBP3,
IL1B, IL23A, IL6, IL6ST, IL7R, ILF3, INAVA, INHBA, INSIG1, KMO, KRT7, LAMB3, LIF, LIMD1, MET, MMP13, NAV3, NCF2, NFKBIA, NOTCH2, OGT, PALM2AKAP2, PAWR, PDIA4, PLAU,
PLOD2, PTGS2, PTP4A1, PTX3, QKI, SEL1L, SERPINE1, SGK3, SLC16A1, SMAD3, SPTBN1, TBL1XR1, TGFB2, TMED2, TNFAIP3, TNIP1, TRIM16, UBA6, UBE4B, WIPI1, YWHAE
